Pipenzolate
Homo sapiens, Enrichr library LINCS L1000 Chem Pert Consensus Sigs

Set type: genes differentially expressed after treatment with a drug or compound
Resource: https://maayanlab.cloud/sigcom-lincs/#/Download

Up-regulated or higher (249):
OAS3, SOWAHC, EDN1, CDC42EP4, PPA1, PTGIS, EMP2, CCNF, CD93, KRT23, ZYX, IFI44, STK10, SERPINA5, MAGEA1, SV2C, FEZ1, RTN2, SORBS3, RGS3, RARRES2, TFRC, IFI27, CALHM2, OSR2,
CACNA1D, CEACAM5, MAB21L2, CYP1A1, SEMA3B, ALDH3B2, TRH, LAMP3, TRIAP1, SERPINA1, IFI6, KCTD12, MX1, SH2B2, COL1A1, ENDOD1, TNFSF10, TAGLN, PTP4A2, CCND1, CDR2L, CLIC5, PLAAT3, ARHGEF3, ZNF428,
CHODL, FDXR, HACD2, LUM, DDX3Y, BST2, POSTN, HMG20B, SORBS1, LPL, DPP4, MEIS1, SDHA, CLDN3, SST, NACC2, MYBL1, CCNE1, BAX, DMD, LGALS1, UFM1, EMX2, IFI44L, KIF20A,
PEG10, KRT8, NDRG4, NEFM, TNFSF4, IFITM3, PDZD2, HTR3A, RNASET2, RPS6KA1, ASS1, IFIT1, RTN1, KLK3, TOP2A, MSLN, COL7A1, TYROBP, RPIA, PLA2G2A, DHRS2, TRIM22, VWF, FLRT3, MAL,
APOA1, FADS3, EXT1, ATP10B, NPR1, MYBL2, ADAM19, COL4A2, SPOCK2, WT1, ASCC3, SORL1, RHOC, ATG3, ACSL1, PRDX2, GALNT6, LTBP4, CD70, TAX1BP3, CACNA2D2, CCNA1, DKK3, ABCA8, LYPD1,
HOXA10, SLC39A8, SPON2, CDH19, GPX1, EIF5B, FLNA, DDX60, TRPM4, OAS2, C3, CDH5, RHOBTB3, CCDC47, PPP2R2B, ERBB2, CCL2, BIRC5, GIMAP6, PTCH1, PON2, EIF1AY, MFAP4, IRF7, SFTPD,
IFITM2, NNMT, SPARC, ADH5, KPNA2, PNMA1, SLC34A2, KLK2, UBE2S, DHCR24, GBP1, GABRE, HERC5, JPT1, IFITM1, DAG1, TOB1, KDM5D, ISG15, FAM107A, MGAT4B, ASRGL1, MID1, TNNC1, KRT19,
TRIP10, GPM6A, TMEM259, CRABP2, ACKR3, TFAP2A, EEF1A2, PDGFA, CFI, LRRN3, HLTF, LMNB1, FAM13B, SFTPA2, TNNT1, CGA, NDUFS6, CHGB, SEZ6L2, TCAF1, NDNF, ADIRF, LUC7L3, MVP, ASL,
EPB41L3, TRAF4, NEFH, CRISPLD2, COL4A1, SCG2, PRPH, CARD10, RAPGEF5, TSPAN12, SFTPB, SPTBN1, PTPN1, LGALS3BP, CSK, AGER, PLLP, SPON1, ZMAT3, TGM2, MMP10, LPCAT1, MAGEA3, SCNN1A, SCGB2A1,
DNM1, LAMA2, CTSD, GAA, REEP1, MFAP2, ESR1, BCAM, EPHA3, GADD45A, INSL3, PTGDS, MTRR, LGALS4, SFTPC, ADH1B, RPF1, C4BPA, PRKCA, FSTL3, LPAR6, MCAM, COX5B, SCML1

Down-regulated or lower (249):
ACO1, ADD3, ADM, AHSA1, AK4, AKR1B1, AKR1B10, ALDH1A1, ALG13, ALOX5, ANO1, ANXA10, AQP3, AREG, ARHGAP32, ARHGEF2, ARL4A, ARMCX1, ARMCX2, ARNT2, ASNS, ASPH, ATP2C1, AZU1, BACH1,
BAG3, BBOX1, BCHE, BET1, BEX3, BEX4, BLNK, BTG1, CA2, CACYBP, CAMP, CAPG, CD52, CD59, CD9, CDH1, CEACAM6, CHIC2, CLC, CLDN10, COCH, COMMD10, COXFA4L2, CPVL, CRELD2,
CRISP3, CSRP2, CTSG, CTSH, CTSK, CXCL12, CXCL5, CYBRD1, CYP1B1, DCT, DCTD, DDIT3, DDIT4, DEPTOR, DGUOK, DHRS9, DIP2C, DLGAP5, DLK1, DNAJB1, DNAJB9, DNMBP, DSP, DUSP4, DUSP5,
EAF2, EEF1AKMT3, EGR3, ELANE, EPCAM, EREG, EYA1, F12, FAM117A, FAM13A, FGFR3, FKBP11, FKBP4, FZD7, GAL, GALNT14, GALNT3, GCNT1, GEM, GGA2, GLA, GLRX, GNAI1, GRB14, GSAP,
GSTO1, GULP1, HACD1, HDDC2, HEBP2, HERPUD1, HMGA2, HSPA1A, HSPA5, HSPA6, HSPB1, HSPH1, IL1R1, IL4R, INPP1, IRS2, ISG20, ITPR1, KCNN2, KCTD5, KRCC1, KRT15, KRT5, LAMTOR3, LDHB,
LGMN, LGR5, LOX, LRBA, LRIF1, LTF, MAFB, MAN1C1, MBP, MERTK, MET, METTL9, MFSD1, MGAM, MLF1, MLPH, MMP9, MOK, MPO, MS4A3, MSRA, MXI1, MYB, MYC, NETO2,
NFE2L2, NIT2, NMB, NOTCH2, NPL, NRP1, NT5C2, NT5E, NUDT11, OLFM4, OPN3, OS9, P3H2, PAN2, PDGFC, PDK4, PER1, PER2, PERP, PFN2, PGD, PHKA1, PHLDA1, PLIN2, PLOD2,
PLPP3, PLTP, PMEL, PNP, PPP1R3C, PRAME, PRCP, PRG2, PROM1, PRSS3, PTGS2, PTPRK, QSOX1, RAB38, RAPGEF2, RBM47, RGS2, RNASE2, RRAGD, S100A12, S100A8, S100P, SCN3A, SEC24D, SEL1L3,
SEMA4A, SERP1, SERPINB2, SERPINB5, SERPINE2, SFRP1, SH3BGRL, SHMT2, SLC15A2, SLC16A4, SLC1A1, SLC38A6, SLC39A14, SLC4A4, SLC7A11, SMCO4, SPATS2L, SPINT2, ST13, ST3GAL6, STC1, STC2, STK26, TCEAL9, TCN1,
TENT5A, TFPI2, TGDS, TIMP3, TMEM38B, TPD52L1, TPST2, TREM1, TRIB1, TRIB3, TRPS1, TSC22D3, TSPYL5, UAP1, UBE2E3, UBR4, UCHL1, UGDH, VEGFA, VEGFC, XBP1, ZER1, ZNF274, ZNF395
